SOCS3
Homo sapiens, Harmonizome dataset CM4AI KOLF21J CRISPRi Gene Perturbation Atlas

suppressor of cytokine signaling 3. This gene encodes a member of the STAT-induced STAT inhibitor (SSI), also known as suppressor of cytokine signaling (SOCS), family. SSI family members are cytokine-inducible negative regulators of cytokine signaling. The expression of this gene is induced by various cytokines, including IL6, IL10, and interferon (IFN)-gamma. The protein encoded by this gene can bind to JAK2 kinase, and inhibit the activity of JAK2 kinase. Studies of the mouse counterpart of this gene suggested the roles of this gene in the negative regulation of fetal liver hematopoiesis, and placental development. [provided by RefSeq, Jul 2008] (NCBI Entrez Gene Database, 9021)

Set type: gene perturbation
Association: gene-gene perturbation associations by differential expression of gene A following perturbation of gene B
Measurement: gene expression by RNA-seq

Increased expression (247):
SLC46A2, BATF, DIRAS3, TNFSF13, PBOV1, TAL2, PECAM1, RBM6, TRIM77, TCAF2, BIRC3, MRM1, SIGLEC9, NANOS3, TXNDC2, ZEB2, SLC35G5, SOX18, NCF1, SKOR1, PRKAB2, LYVE1, FOLR3, PTGFR, ADAMTSL5,
BSX, CRYGA, CRYGN, IL2RA, CORO6, MYO16, ZAP70, RPEL1, C2orf78, AIPL1, MAS1, S100A5, ADAT3, EIF4G1, MS4A18, TMEM218, ARRDC5, RGPD3, KCNE2, DTNA, C8orf74, TMEM89, DRGX, PNLDC1, CDH5,
HSFX3, SPI1, HTRA4, RD3, PKD2L1, MYZAP, FOXC2, ZNF705D, C15orf62, GATA3, CNTN6, MYH4, PNLIPRP1, DPEP2NB, RPS21-DT, C1orf232, PRRT1B, LOC124906010, ELOA2, GASK1B, HTD2, SEPTIN14, GPR33, LTB, IL16,
GPR83, GGT5, NKX2-2, PCDHA7, OR56B2, OR2A25, PDILT, XPNPEP2, SIX6, ZNF285, OR11H4, MAG, ARF1, IL1R1, BARX2, MYOG, MIA, OVOL3, IL6, SIM2, LRIT3, CATSPER3, SCN10A, DNAJC5B, MT1A,
NT5DC4, B4GALNT1, CPO, KRT13, CMTM5, CEACAM16, OR13A1, DDX4, EPGN, PPEF2, CTRB1, GPBAR1, KCNJ13, KCNJ15, MOS, ALDH3A1, ASAH2, VWA7, OCM, SPEF1, MAB21L1, C8orf89, CHURC1, KLHL41, POU1F1,
KLK15, C2orf66, ZMIZ1, EGR3, CYP2A6, HBE1, ZSCAN4, DNAJB13, C20orf144, EREG, GNA15, KRT2, GPR150, ADGRF5, IL26, IL23R, TMEM52B, PGM5, MRGPRX3, NLRP13, OR9Q1, RAB7B, ASCL2, OTP, SLC38A11,
MMP12, GNB2, RNASE6, CEACAM21, KCNA1, PPY, SPAG8, MSLN, FAM9C, ATP6V0D2, EIF3CL, DRC7, LOC102724877, BOLA2, PADI1, CRTAM, DDX53, S100A2, CXCL1, PANO1, PDF, PIM1, UGT1A8, ARL17B, FUT2,
LAMA3, WDR76, ADSL, ZFP36L1, FASTKD4, AP1M1, TMTC1, ST7L, AFAP1, NDUFS2, RTN3, DHX58, ZNF669, FANCG, LATS2, ACTG2, GOLGA8H, GOLT1B, INPP5J, RBM20, IRX4, RO60, LILRB3, PLCZ1, PLPP4,
VAX2, ARHGAP39, TMED8, BCL9, RPS17, ST6GAL2, ZBED1, AP1B1, BAIAP3, ACTL8, CHAD, ENO3, UBLCP1, SDHAF3, CHST12, TESMIN, TFDP1, KIAA1671, ZNF747, MLF1, PIP4P2, NAGK, NEMP1, PTPRT, GRIP2,
SEC31A, DYRK1A, CCDC59, FHIP2A, NPIPA5, DRICH1, ALOX15, TMC2, RPP21, CLINT1, RBM19, ZNF813, CALB1, KIF1A, GSS, CIMAP3, DMAC2L, FPGT, HARS2, PHKG2, PPP6R3, GTF2H5

Decreased expression (99):
TTC29, RNF112, ZNF227, GLIPR1L2, APOH, BMX, MYL3, CNGA4, LVRN, SDSL, ABCB11, OR14A2, FRK, PFKFB1, PSCA, RASGRF1, ATP13A4, TNR, FGR, HLA-DOB, LRRTM2, LRRC15, FPR2, EVPLL, OLIG1,
QRFP, GDNF, PNLIPRP2, LRRC3, ZDHHC11, ATG7, RPP25, QSER1, RCL1, YY2, MAP1A, SNX18, SLIT1, MTERF4, SCG5, KDELR2, MCCC1, HPS6, ILDR2, GPR37, JAZF1, HMGCL, TPX2, MVB12A, AUTS2,
CCSER2, CACNA2D2, MYO3A, MUSTN1, WDR83, KIF1B, DIS3L2, SIX4, NOL4L, DNAJC9, DTX3L, RND1, ATP10D, PTGES, FGFRL1, TNFRSF25, LCORL, GIPR, TRIM45, NFE2, HUS1, CR2, RRBP1, WDR73, SBK1,
MBNL1, NLGN3, ZBTB16, TMEM61, CD300A, ALDOA, TOR1AIP1, CTNS, ATPAF2, LRRC59, BMAL1, CCDC86, KCNMB3, RNF168, LMCD1, ESCO1, CSNK1G2, FKBP8, SIRT2, GTSE1, TP53I13, METTL21A, MTOR, RNF169
